Gene list: Atopic Dermatitis Psoriasis Cohort GSE121212 2
Species: Homo sapiens
Database: Enrichr library RNAseq Automatic GEO Signatures Human
Study: GSE121212
Set type: genes differentially expressed between conditions of a GEO RNA-seq study

Up-regulated or higher (250):
SNRPF, NFKBIZ, AFAP1L2, DPP3, CD164L2, PSMA6, SURF2, TPD52L2, CSNK2B, SEC61G, LMO1, TIMCC, PSMC2, LCE6A, NAA20, POLB, ATP5MJ, MYO1B, GDPD3, GLTPD2, DSG3, MRPL52, PYGL, TMPRSS13, PSMB1,
UCHL3, IL36RN, FBXO4, RPP21, PSMA3, UQCC4, RGS20, AKTIP, DUSP14, PDLIM1, TMEM126A, BRMS1, CSTA, PEX39, RAB31, PSMA5, WRAP53, PPP4R1, PKM, MACROH2A1, GAPDH, MOB2, GDA, TUBB6, CNN2,
PPP1R7, KRT14, COXFA4, TMEM45A, ADH7, MPHOSPH6, IFNGR2, HRAS, BECN1, ADIPOR1, TCEAL9, SHCBP1, SRGN, IFNGR1, LRRC20, IFI30, HMOX2, SKIC8, CLCA2, DCTD, HAL, ARPC3, BEX3, PLBD1, STYK1,
GALNT6, UFD1, SERPINB7, METTL5, MYL6, PDAP1, FABP5, ITM2A, HAT1, RP11-872D17.8, WFDC12, COQ3, GADD45GIP1, NDUFB10, GALNT18, NDUFA7, ALDOA, RBX1, IL38, RNF222, BNC1, VCP, PSTPIP2, TMSB4X, CENPW,
DNAJC7, SBDS, PSMC6, WDR53, TUSC3, PPIH, EBNA1BP2, PRELID1, PSMA1, FAM89A, ARHGDIB, CYSRT1, ZFAND2A, STEAP3, TFG, PRDX1, DEFB103B, PPIF, CFAP45, SPRR2G, CIAPIN1, PSMB4, PDCD5, GADD45A, SDCBP2,
COX6A1, PLA2G2F, PRKAG1, DBI, MYL12B, UBL5, MANF, S100A2, PLK2, SPHK1, TPI1, H2AJ, YKT6, CXCR2, CHRNA9, PSMA2, ARV1, LCE3E, IDH3B, SUPT4H1, GBA1, PSMB3, PSMC1, NDUFB8, MYO1E,
ITPA, IL18, PSMD6, PET100, OCIAD2, SLC6A14, RALB, RIOK1, FXYD3, ISCU, NDUFB4, SDF2, MRPS28, SERPINB13, CALML3, RABGGTA, COMP, CTSB, BTBD16, SCNM1, GLRX3, PGF, ATP6V1G1, SPRR2E, WDR1,
PTAFR, NDEL1, DEFB103A, HAUS1, SSBP1, IFI16, MED8, ATF4, ATP5MF, PGK1, BPGM, SLC38A5, ATP5ME, TIGAR, DHRS7, S100A14, FCGR2A, CD2BP2, IL36G, ARG1, MED31, GPS2, MRPL47, RNASE7, CASP4,
MFHAS1, GLA, COXFA4L2, MDFI, AK1, NME1, ROMO1, AKR1B10, ATP1B3, VPS25, PFDN6, PAK1IP1, FAT1, CHCHD5, SARNP, TRAPPC2L, MOSPD1, AIMP2, NPM3, HEXB, TREX2, ARPC2, MRPL13, RBIS, MYL12A,
NDUFA12, MTX2, EIF2B5, PGAM1, NT5C3A, RBM17, SESN2, TMEM45B, DYNLL1, PSMC3, IFI27, SLIRP, PSMC4, TRAPPC3, GTF2B, SARS2, PDCD6, BUD31, LCE3D, GNL2, PRSS12, GADD45B, PRSS3, TMEM70, POMP

Down-regulated or lower (250):
ABCA2, ABI2, ABI3BP, ABRA, ACACB, ADAMTS9, ADGRB1, ADH6, AGPAT4, AHCYL2, AHNAK, AKAP11, AKAP13, ALDH6A1, ANKS1B, ANO1, ANO5, AR, ARHGAP32, ARID1A, ARID1B, ARID2, ARL10, ARMCX4, ASPA,
ASXL2, ATF7, BCL2, BCL9, BGN, BMP3, BNC2, BRWD3, CA3, CBFA2T2, CBLB, CBX5, CCDC141, CCNI, CCSER1, CDH4, CDK19, CDR1, CHAMP1, CHRM1, CHRNA7, CLSTN2, CNNM2, CNTN4, COL1A1,
COL5A1, CPZ, CREBBP, CTDNEP1, CTSLP2, CYP2J2, CYSLTR1, DCC, DENND4A, DMXL1, EFNA5, EGR3, EHBP1, ELFN2, EP300, EP400, ERC1, ESR1, FAM174B, FHOD3, FIGN, FNBP1, GATAD2B, GPATCH8, GPHN,
GPR151, GPRC5A, GRIA4, GRIK1, GRIN3A, HCFC1, HIP1, HMBOX1, HNRNPA3, HUWE1, ICOSLG, IGDCC4, IGF1R, IGF2R, IGFBP5, IL16, INSR, INVS, ITGA11, KATNAL1, KCNK2, KIAA1549L, KIAA1671, KMT2A, KMT2C,
KMT2E, KSR2, LCLAT1, LLNLR-285B5.1, LMX1B, LRCH3, LRRC7, LYST, MAGI2, MATN4, MBTPS2, MCOLN3, MDGA2, MED12, MEGF8, MEIS2, MMP16, MTCL2, MXRA5, MYADM, NAALAD2, NAPEPLD, NCKAP5, NEO1, NF1,
NFAT5, NFATC2, NFIA, NFIB, NFIC, NFIX, NHLRC2, NIPBL, NOTCH2, NOTCH3, NOVA2, NPM1P37, NR3C2, NREP, NRXN3, NUGGC, NUP214, OGN, OPHN1, OSR1, OTX1, PBX1, PBX3, PDS5B, PEAK1,
PEG10, PEG3, PELI2, PHEX, PHLPP1, PIGR, PLA2G4C, PLAG1, PLCE1, POGZ, PPARGC1A, PPEF2, PRDM6, PRELID2, PRKACA, PROSER1, PRRC2A, R3HDM2, RAB30, RABGAP1L, RAPH1, RARB, REPS2, RERE, RFTN2,
RFX3, RP11-15G8.1, RPAP1, RPH3AL, RPL21P135, SALL2, SEMA3B, SEMA5A, SERTM1, SIK2, SKI, SLAIN1, SLC10A1, SLC12A7, SLC16A12, SLC22A25, SLC25A23, SLC27A6, SLC2A4, SOS1, SOX12, SOX4, SPAG17, SPEF2, SPEN,
SRGAP1, SSC5D, SSTR2, SUSD2, SYT14P1, TAF4, TBCK, TCF7L2, TFAP2B, TIAM2, TMEM131, TMEM214, TMEM254, TMEM8B, TNRC6C, TPP1, TRIM67, TRRAP, TSPYL3, TTBK2, TTC3, UBN2, UNC5C, VAMP2, VAPB,
VWA8, WIF1, WIPF3, WNT5B, XCR1, ZBED3, ZBTB20, ZBTB25, ZHX2, ZNF221, ZNF229, ZNF285, ZNF320, ZNF383, ZNF542P, ZNF546, ZNF549, ZNF585B, ZNF660, ZNF667, ZNF676, ZNF677, ZNF8, ZNF808, ZSCAN18
